# CPC006 A549 6H-chemistry 2804-10.0

Organism: Homo sapiens
Source: Enrichr library LINCS L1000 Chem Pert
Set type: genes differentially expressed after treatment with a drug or compound
Resource: https://clue.io/

Up-regulated or higher (204):
ABCC2 ABRAXAS2 ACTG1 ADAM10 ADCY2 ADCYAP1 ADD1 ADH5 AK2 AKAP8L AKAP9 ANGPTL2 ANKRD10 ANP32A ANXA4 AP2S1 APEH APOE AQP1 ARG2 ARHGEF3 ARHGEF6 ARID5A ARL4C ASRGL1
ATG12 ATP13A1 ATP1A1 ATP1B2 ATP6V1E1 AURKA B4GALT6 BAP1 BAX BCL2L14 BCL6 BEX4 BSPRY BTBD2 BTD C11orf71 C2CD5 C2orf42 C5 C6orf62 CA4 CACNA1D CACNG4 CALM3 CAPN10
CAPN11 CASP6 CBLL1 CCDC25 CCDC59 CCL18 CCL25 CD4 CD40 CD44 CD6 CDH3 CDHR1 CENPC CEP68 CEP72 CEP76 CFH CHAF1B CHRNA3 CHRNA9 CILP CLCNKB CLDN7 CLU
CNGB3 CNTN1 COL1A1 COL8A2 COPZ2 COQ8A CYLD CYP2J2 CYP2W1 DCAF10 DCLK1 DDX28 DICER1 DMD DOCK9 DPM2 DR1 DSG2 DUSP5 EIF4EBP2 ELAC2 ELAVL1 ENSA EPOR ERLIN1
ETV2 FBXL12 FGF5 FKBP1A FNBP1 FOSL2 FOXC2 FOXRED2 GGA2 GLP2R GPER1 GPR22 GRID2 GYPA H3C11 HCRT HDAC6 HDGFL3 HEMK1 HES1 HEXA HGD HIGD1B HLF HNF4G
HOMER2 HSP90B1 HSPG2 HSPH1 ICAM3 IGFBP1 IGHM ISYNA1 ITGA4 JPT2 JUN KCNK1 KIF5C KLHL21 KNL1 MAIP1 MAP2K2 MELK MIA2 MNAT1 MPC2 MPIG6B MTCL2 MTHFD2 MTMR7
MVB12B NCR3 NOP16 NOS3 NOTCH1 NREP NRG1 NUSAP1 ODR4 P4HA2 PCDH7 PHGDH PKP3 PLXNA1 PODNL1 PPARG PPP1CC PPP1R14B PRCP PRKAG2 PTK2B RAD50 REEP5 REG1CP RER1
RFPL2 RITA1 RNASEH2A RPL18 RREB1 SLC25A13 SLC27A3 SLC3A2 SLC5A6 SNCA SORBS3 SPACA9 SPINK2 SPPL2B STXBP2 TAF4 TCERG1 TLCD3A TMEM97 TNK2 TRAP1 TRAPPC11 TRIM13 UBE2C UBQLN2
VWA7 ZBTB35 ZNF586 ZWILCH

Down-regulated or lower (92):
- AAMDC (adipogenesis associated Mth938 domain containing)
- ADCY9 (adenylate cyclase 9)
- AHNAK (AHNAK nucleoprotein)
- AK4 (adenylate kinase 4)
- AKR7A3 (aldo-keto reductase family 7 member A3)
- AKTIP (AKT interacting protein)
- ALDH9A1 (aldehyde dehydrogenase 9 family member A1)
- ALDOA (aldolase, fructose-bisphosphate A)
- APOBEC1 (apolipoprotein B mRNA editing enzyme catalytic subunit 1)
- ARID5B (AT-rich interaction domain 5B)
- ATG2B (autophagy related 2B)
- ATP2A3 (ATPase sarcoplasmic/endoplasmic reticulum Ca2+ transporting 3)
- B3GALT1 (beta-1,3-galactosyltransferase 1)
- BLNK (B cell linker)
- BLOC1S1 (biogenesis of lysosomal organelles complex 1 subunit 1)
- BLTP1 (bridge-like lipid transfer protein family member 1)
- BNC2 (basonuclin zinc finger protein 2)
- BNIP3L (BCL2 interacting protein 3 like)
- C14orf93 (chromosome 14 open reading frame 93)
- CARD10 (caspase recruitment domain family member 10)
- CCL22 (C-C motif chemokine ligand 22)
- CD164 (CD164 molecule)
- CDC34 (cell division cycle 34, ubiquitin conjugating enzyme)
- CDK16 (cyclin dependent kinase 16)
- CFLAR (CASP8 and FADD like apoptosis regulator)
- CHD3 (chromodomain helicase DNA binding protein 3)
- CHIC2 (cysteine rich hydrophobic domain 2)
- CHN2 (chimerin 2)
- CLEC1B (C-type lectin domain family 1 member B)
- COPB2 (coat protein complex I subunit beta 2)
- CROCCP3 (CROCC pseudogene 3)
- DAXX (death domain associated protein)
- DRD1 (dopamine receptor D1)
- DSP (desmoplakin)
- EGFR (epidermal growth factor receptor)
- ELAVL4 (ELAV like RNA binding protein 4)
- ELK4 (ETS transcription factor ELK4)
- EPOR (erythropoietin receptor)
- ETF1 (eukaryotic translation termination factor 1)
- EYA2 (EYA transcriptional coactivator and phosphatase 2)
- FASTKD5 (FASTK mitochondrial RNA regulator 5)
- FDFT1 (farnesyl-diphosphate farnesyltransferase 1)
- FXYD7 (FXYD domain containing ion transport regulator 7)
- GNAS (GNAS complex locus)
- HESX1 (HESX homeobox 1)
- HNRNPC (heterogeneous nuclear ribonucleoprotein C)
- HS3ST1 (heparan sulfate-glucosamine 3-sulfotransferase 1)
- IL16 (interleukin 16)
- IPO13 (importin 13)
- ITCH (itchy E3 ubiquitin protein ligase)
- JMJD6 (jumonji domain containing 6, arginine demethylase and lysine hydroxylase)
- KCNQ3 (potassium voltage-gated channel subfamily Q member 3)
- KIAA0509
- LINC00472 (long independently transcribed non-coding RNA 472)
- LMX1B (LIM homeobox transcription factor 1 beta)
- LSR (lipolysis stimulated lipoprotein receptor)
- MTCL1 (microtubule crosslinking factor 1)
- OGDH (oxoglutarate dehydrogenase)
- PCM1 (pericentriolar material 1)
- PGM1 (phosphoglucomutase 1)
- PLEKHH3 (pleckstrin homology, MyTH4 and FERM domain containing H3)
- POLR1HASP (POLR1H antisense, pseudogene)
- POP4 (POP4 ribonuclease P/MRP subunit)
- PTGDS (prostaglandin D2 synthase)
- PYY (peptide YY)
- RAC2 (Rac family small GTPase 2)
- SESN1 (sestrin 1)
- TLE1 (TLE family member 1, transcriptional corepressor)
- TPD52L2 (TPD52 like 2)
- USP14 (ubiquitin specific peptidase 14)
- USP6NL (USP6 N-terminal like)
- WHRN (whirlin)
- XBP1 (X-box binding protein 1)
- ZNF783 (zinc finger protein 783)
- ZNF79 (zinc finger protein 79)
- ZNF821 (zinc finger protein 821)
- ZNF83 (zinc finger protein 83)
- ZNF839 (zinc finger protein 839)
- ZNF84 (zinc finger protein 84)
- ZNF93 (zinc finger protein 93)
- ZNHIT1 (zinc finger HIT-type containing 1)
- ZNHIT3 (zinc finger HIT-type containing 3)
- ZNHIT6 (zinc finger HIT-type containing 6)
- ZNRF4 (zinc and ring finger 4)
- ZP2 (zona pellucida glycoprotein 2)
- ZPBP (zona pellucida binding protein)
- ZRSR2 (zinc finger CCCH-type, RNA binding motif and serine/arginine rich 2)
- ZSCAN12 (zinc finger and SCAN domain containing 12)
- ZSCAN16 (zinc finger and SCAN domain containing 16)
- ZYX (zyxin)
- ZZEF1 (zinc finger ZZ-type and EF-hand domain containing 1)
- ZZZ3 (zinc finger ZZ-type containing 3)
